GNE-477
Homo sapiens, Enrichr library LINCS L1000 Chem Pert Consensus Sigs

Set type: genes differentially expressed after treatment with a drug or compound
Resource: https://maayanlab.cloud/sigcom-lincs/#/Download

Up-regulated or higher (244):
ABCA1, ABCA8, ABCB7, ABCC3, ABHD2, ADAM28, ADAMDEC1, ADIRF, AHNAK, AHNAK2, AKR7A2, ALDH6A1, AOX1, APEX1, APOD, AREG, ARG1, ARHGAP29, ATG14, ATP5MC2, ATP9A, BEX3, BNIP3L, C1RL, C2CD5,
C9, CAMK2N1, CAV1, CAV2, CCNB2, CCNG1, CCNG2, CCNI, CEP57, CFD, CHI3L1, CHIC2, CHMP4A, CIRBP, CLCA1, CLEC2B, COCH, COL17A1, COL9A3, CREBL2, CREG1, CRYBG1, CSGALNACT1, CUL4B, CXCR4,
DALRD3, DEPP1, DEPTOR, DIAPH2, DMD, DPH5, DUSP6, EEF2, EFEMP1, EGFR, EGR1, EIF1AY, EIF2D, EIF3F, EIF4B, EPS8, ERBB2, ERBB3, ETHE1, F2R, F2RL1, FAR2, FAXDC2, FCGBP, FKBP5,
FN1, FOXN3, FOXO3, FOXO4, FRYL, FXR1, FXYD2, GHR, GOLGA8A, GPX3, GPX4, GSN, GUSB, GYPC, HAL, HAUS4, HBP1, HDAC6, HMG20B, HMGA1, HMGA2, HOXC6, HSD17B11, HSD17B2, HSPA8,
IFI16, IFITM1, IGBP1, IGF1R, IL18, IMPDH2, IRS2, ITGA10, ITGA6, ITGB3, ITGB4, ITGB5, ITPR3, JUP, KCNN4, KDM5D, KIF14, KLF6, KLF7, KLF9, KLHDC2, KLHL21, LAMA3, LAMA4, LASP1,
LETMD1, LGALS3, LTA4H, LXN, MACF1, MAFF, MARF1, MET, MGAT4B, MGLL, MME, MNT, MT1HL1, MT2A, MTHFD1, MTMR11, NAP1L1, NAV2, NDRG1, NETO2, NNMT, NONO, NOP53, NPM1, NSA2,
NT5E, NTAN1, OGA, OPHN1, ORC3, PABPC4, PADI2, PAN2, PAPSS2, PCBP2, PCMTD2, PDCD4, PDK4, PER1, PHB2, PIGP, PIK3IP1, PITPNC1, PLA1A, PLA2G2A, PLEKHA5, PLXNA1, PMPCB, PNRC1, POLD4,
PPL, PPOX, PTK2, PTK2B, PTPRZ1, R3HDM4, RAB40B, RALGDS, RBL2, RBMX, RELB, RELN, RGS10, RGS17, RPL36, RPS4Y1, RRAS2, RSL1D1, SCCPDH, SELENOW, SEMA6A, SERPINA3, SERPINE2, SFRP1, SIRT5,
SLC25A6, SLC35E2B, SLC37A4, SLC38A2, SLC3A1, SLC6A15, SMYD2, SNCA, SORL1, SPATA20, SPRY1, SPRY2, SPSB3, SRPX, ST6GALNAC2, STX7, SWAP70, SYF2, SYNE2, SYT17, TCN1, TFPI, TFPI2, TGFBR2, TIMM22,
TMCO6, TMSB15A, TP63, TPP1, TSC22D3, TSPAN4, TTK, TUBA1A, TXNIP, VAT1, VNN1, WASF2, WDR13, WDR45, WDTC1, YBX3, ZBTB16, ZNF277, ZNF91

Down-regulated or lower (237):
CLGN VLDLR MECOM ID1 PSAT1 TRIB3 STK3 HK2 IDH1 PPIC DHCR24 CFB PSMB6 BMI1 LGALS3BP GSTA4 LMO4 SLC39A8 CASK HSPA6 PDIA6 SLC12A8 MEIS1 IDH3A PGC
PIK3R3 PCP4 CCR2 SELENOT SCML1 TUBG1 HSPB1 CXCL8 SLC33A1 SLC7A11 KDELR2 HERPUD1 PREB PALLD PGAM1 SLC30A1 BAG2 SQLE PCDH9 ALDH18A1 STAT1 IFI44L RDH11 GLIPR1 CDC25A
SERPINB2 TFRC FKBP14 SERPINH1 SLC7A5 SLC3A2 NSF G0S2 SRPRB DIO2 MSMO1 FGG NAT1 MX1 SERPINI1 JMJD6 ATP1B3 BST2 FKBP11 PYCR1 RAB5IF HSPA14 XBP1 EIF4G1 ADCY7
DUOX1 PGD PLOD2 SDF2L1 AQP3 CYCS PSMB3 KRT13 GPRC5A CYP1B1 ST7 KRT8 MMP11 PITX1 ASNS CLIC3 HSPH1 ACP5 PRDX1 DNAJB9 TOX3 MOCOS KCNE4 COASY NUP58
COL5A1 FNDC3A MFAP4 TXNRD1 CHAC1 SLC1A4 DDR2 MICAL2 PLAUR SCARB1 ABHD3 PEX3 KCNK3 ACACA DHCR7 STIP1 AKR1B10 INSIG1 RCBTB2 ECM1 IL1RN HMGCS1 HOPX HBB ISG15
PCDH17 RIT1 FADS2 TPD52L1 PELO CEACAM6 S100A2 CXCL2 SLPI ALDH2 CCL20 HIGD1A EIF4EBP1 PIK3C2B RHOT1 CLU P4HA2 MRPL42 LAMP3 SNAP25 SORD AACS TRIM16 TSPAN13 DACH1
PPIF STC2 TAP1 XPOT CXCL1 FOSL2 CREB3L2 S100A4 HSD17B12 SFN IL1B CYP4B1 SFTPD MEIS2 SLC25A4 MALL CCL4 ITGAE PBX1 ATP5MC3 S100P ALDOC PFN2 CEACAM5 HSPA1A
STAT4 CDKN1A S100A9 RGS4 BSCL2 TPD52 IL6 NQO1 IDI1 HSPA5 SPRR3 TMEM109 PCK2 G6PD PLS1 IL32 GRIA2 RPN2 PSMD14 HSPB8 ABCB6 ATF3 CDC6 KRT19 EGFL6
AKR1C3 SCD CES1 LAPTM4B GCH1 KRT7 APOL1 PIR MLLT11 MTHFD2 RTN3 PRDX2 GSTT1 SPTSSA PDZRN3 GFPT1 PPP1R3C SERPINA1 IFI30 SEC24D PHGDH EPHX1 ALDH3A1 IFI27 LIMCH1
ATP1B1 BHLHE40 GBP1 FADS1 NME1 SDC2 ODC1 TECR IFI44 THY1 DDIT4 GLS
